Set: BB-39-YQ35_10uM
Species: Homo sapiens
Database: Harmonizome dataset NIBR DRUG-seq U2OS MoA Box Gene Expression Profiles
Description: Dose=10uM, Apraclonidine, alpha2-Adrenoceptor Agonists targeting ADRA1A, ADRA2A (Novartis, 2216)
Link: https://pubchem.ncbi.nlm.nih.gov/compound/2216
Set type: drug perturbation
Association: gene-drug perturbation associations by differential expression of gene following drug perturbation
Measurement: gene expression by RNA-seq

Increased expression (1):
- MYL6 (myosin light chain 6)
